Organism: Homo sapiens
Source: Harmonizome dataset Carcinogenome Chemical Perturbation Carcinogenicity Signatures
Set type: small molecule perturbation
Association: gene-small molecule perturbation associations by differential expression of gene following small molecule perturbation
Measurement: gene expression by L1000 assay

Increased expression (24):
- NR3C1 (nuclear receptor subfamily 3 group C member 1)
- PPARG (peroxisome proliferator activated receptor gamma)
- CIAO3 (cytosolic iron-sulfur assembly component 3)
- EPHB2 (EPH receptor B2)
- MLLT11 (MLLT11 transcription factor 7 cofactor)
- SNAP25 (synaptosome associated protein 25)
- CHMP6 (charged multivesicular body protein 6)
- HOXA10 (homeobox A10)
- CRTAP (cartilage associated protein)
- RAB31 (RAB31, member RAS oncogene family)
- UBR7 (ubiquitin protein ligase E3 component n-recognin 7)
- EDEM1 (ER degradation enhancing alpha-mannosidase like protein 1)
- RRS1 (regulator of ribosome synthesis 1)
- MCUR1 (mitochondrial calcium uniporter regulator 1)
- TNIP1 (TNFAIP3 interacting protein 1)
- HPS4 (HPS4 biogenesis of lysosomal organelles complex 3 subunit 2)
- CRYGC (crystallin gamma C)
- DYNLT3 (dynein light chain Tctex-type 3)
- EFEMP2 (EGF-like fibulin extracellular matrix protein 2)
- ILK (integrin linked kinase)
- CCL24 (C-C motif chemokine ligand 24)
- B4GAT1 (beta-1,4-glucuronyltransferase 1)
- RAG1 (recombination activating 1)
- SMAD7 (SMAD family member 7)

Decreased expression (24):
HSD17B11, DNAJA3, PRPF4, PLK1, PCNA, LDHD, MAPK13, NGRN, OXA1L, SLC35F2, CSK, LSM5, SUPV3L1, SLC7A5, NRIP1, RIOK2, KITLG, IDH1, LOC128125822, LOC107986346, TBC1D31, ZDHHC4, NHERF1, RBM15

Gene set: CRCGN014_HEPG2_3H:O16
benzoin 39.8 um perturbation at 3 h in HEPG2 (Carcinogenome)
